Gene list: AD-20-CH42_0.01uM
Species: Homo sapiens
Database: Harmonizome dataset NIBR DRUG-seq U2OS MoA Box Gene Expression Profiles
Description: Dose=0.01uM, 4-[3-(4-Methoxyphenyl)-5-phenyl-3,4-dihydropyrazol-2-yl]benzenesulfonamide, CDC42 Rho GTPase inhibitor targeting CDC42 (Novartis, 2950007)
Link: https://pubchem.ncbi.nlm.nih.gov/compound/2950007
Set type: drug perturbation
Association: gene-drug perturbation associations by differential expression of gene following drug perturbation
Measurement: gene expression by RNA-seq

Increased expression (32):
IFI27L2, RPL37A, RPL31, LGALS1, GNA12, UBC, RPL38, RPL35, RNF181, MRPL14, PPDPF, ELOB, FAU, NOP56, NDUFA11, NME1, POLR2L, C19orf33, NAA38, DMAC1, CTSC, CD63, SSR4, PHPT1, PSMB3,
ROMO1, POLR2G, TPM2, RPS28, RPL35A, COX20, SNRPD2

Decreased expression (11):
ZNF71, NKX2-5, USP25, HLA-C, GXYLT2, PRR14L, TP73, SF3A1, AMPD2, IQCE, RAB8A
